Silenced gene: TIMM23
Species: Homo sapiens
Database: CM4AI KOLF21J CRISPRi Gene Perturbation Atlas, Harmonizome

Up-regulated genes (418):
ABHD12B, ABHD5, ACOX3, ACP6, ACSS1, ADGRB1, ADGRE3, ADM5, ADORA2B, ADPRHL1, AGER, AGR2, AKR1C3, AKR1E2, ALAS2, ALDH1A3, ANKRD36, ANXA9, AOC2, APLN, APOA1, APOBEC3F, ARHGAP36, ARHGEF6, ARID1B,
ARID2, ATF5, ATP13A4, ATP2A3, BAIAP2L2, BCO1, BEND5, BEST2, BICC1, BMF, BMP3, BMP8A, BNIPL, BRME1, BTBD19, BTBD6, BTLA, BTN3A2, C12orf42, C16orf96, C19orf85, C2orf15, C3, C3orf18, C3orf62,
C4orf51, C8orf58, CACNG5, CACUL1, CALML6, CAND2, CASKIN2, CASP4, CASP8AP2, CASZ1, CAV3, CBR3, CCDC158, CCK, CCL25, CCNE2, CD38, CD48, CD72, CDADC1, CDCP2, CDH15, CDH22, CDK4, CEL,
CFAP141, CFAP210, CFAP300, CFTR, CHMP7, CHPF2, CLDN15, CLEC4C, CMYA5, CNKSR1, CNKSR2, CNRIP1, CNTD1, CNTN5, COG3, COL15A1, COL7A1, COQ10B, CPXM1, CPZ, CRTAC1, CRYBB1, CTAGE9, DAAM2, DACH2,
DAPL1, DCDC1, DIABLO, DIO1, DLGAP1, DNAH5, DOK6, DPY19L2, DRC1, DUSP16, EBLN2, EGFR, EHD1, EIF4E1B, ENAH, ENO3, ENTPD3, ERN2, ETFBKMT, EXOC1, EZHIP, FADS6, FAM110C, FAM194C, FAM24B,
FAM86B2, FBXO6, FETUB, FGF18, FGF4, FIBIN, FMN1, FOS, FRMPD1, FSIP1, GAS7, GCNT7, GEN1, GGT1, GIP, GIPR, GLI4, GLIS1, GLRB, GNAT2, GNRHR, GOLGA3, GOLGA6A, GOLGA6L7, GPAT4,
GPATCH1, GPATCH8, GPR108, GPR157, GPR171, GPR87, GPRC5D, GRHL3, GRIA1, GRIN3B, GRM1, GTF2IRD2, H1-1, H2BC14, H3C4, HAP1, HBA2, HDHD2, HECW2, HGH1, HHIP, HLA-F, HNMT, HNRNPLL, HNRNPUL1,
HSD3B7, HTR3A, HTR3E, HUS1B, HYAL3, IFIH1, IGSF11, IKZF3, IL17RC, INAFM1, ING3, INHBA, IRF2BP1, IRX1, ISM1, ITGA10, ITGAE, KASH5, KBTBD8, KCNC2, KCNG2, KCNH4, KCNIP2, KCNIP3, KCNK1,
KCNK17, KLHL14, KLHL17, KLHL21, KLHL24, KLK5, LCN12, LCT, LDB3, LEFTY2, LIMCH1, LIMS1, LMOD1, LPCAT4, LPO, LRRC14B, LRRC39, LRRC8D, LSMEM1, LTBP2, LTV1, LUC7L, MAOB, MDGA1, MEI4,
MGAM, MLLT6, MMD2, MMP23B, MMP25, MMP26, MOK, MOXD1, MR1, MRPL43, MTSS2, MYOZ1, NACA2, NALF2, NANOS1, NCOA4, NCR1, NEURL1, NKX3-1, NLGN4X, NOL4, NPNT, NTMT2, NUDT17, NXPH4,
OBI1, ODAD1, OLAH, ONECUT2, OR52N2, OSBPL7, OTUD1, OVOL3, OXER1, PADI2, PAG1, PAQR8, PARM1, PARP12, PARP9, PCDHA4, PCDHGA1, PCDHGB7, PF4, PGC, PGRMC1, PHACTR1, PHYHIP, PIBF1, PIERCE2,
PIK3IP1, PILRA, PIRT, PITPNM2, PKP3, PLA2G10, PLAUR, PNMA6A, POM121L2, PON3, POPDC3, POU6F1, PPP1R14A, PPP1R42, PRIMA1, PROKR2, PROZ, PRPSAP2, PRSS51, PRSS55, PSAT1, PSEN2, PTAR1, PYGM, QRFP,
RAB27B, RAB38, RABEP1, RARB, RASGRP3, RASSF9, RBCK1, RBFOX1, RBM20, RENBP, RERG, RFC5, RFX4, RGPD6, RGPD8, RIBC2, RND1, RNF130, RPL27, RRP8, RSPH3, RSPO2, RTL8C, SCTR, SCUBE3,
SEC14L5, SELL, SEMA4F, SERF1B, SERPINA11, SERPIND1, SERTAD3, SESTD1, SHANK1, SHISA8, SHTN1, SLC25A34, SLC26A8, SLC31A2, SLC6A3, SLCO2A1, SNAP91, SNX31, SORCS3, SPATA18, SPEN, SPOCK3, SPON2, ST8SIA4, STKLD1,
SULF1, SVEP1, SYCE3, SYCP3, SYNE2, TAFA3, TAMALIN, TEKT5, TFR2, TGFBR3, THSD8, THTPA, TKFC, TLCD2, TMC8, TMEM209, TMEM215, TMEM233, TMEM234, TMEM50A, TMEM72, TMPPE, TNFAIP6, TNFRSF19, TRIM21,
TRIM56, TRMO, TRMT10A, TRPM6, TTC6, TTC9, TTLL10, TUBB2B, TXK, TYMS, UAP1L1, UBR1, UNKL, UPK2, USP21, USP6, WDFY3, WDR5B, WWC2, XAB2, YAE1, ZDBF2, ZDHHC17, ZFP57, ZFP92,
ZIC4, ZMYM5, ZMYND8, ZNF230, ZNF24, ZNF266, ZNF287, ZNF350, ZNF362, ZNF367, ZNF425, ZNF583, ZNF687, ZNF7, ZNF750, ZNF764, ZNF765, ZNF780A
